Organism: Mus musculus
Source: Enrichr library Gene Perturbations from GEO
Set type: genes differentially expressed after knockdown, knockout, mutation or overexpression of the named gene
Resource: http://www.ncbi.nlm.nih.gov/geo/

Up-regulated or higher (317):
Serpina10, Elmod3, Gadd45g, Cyp17a1, Tmem184c, Gbp2b, Irf6, Dnajb11, Dclre1a, Bloc1s1, Ago2, Prg4, Dedd2, Zfp428, 6430706D22Rik, Il17ra, Bckdhb, Cyp4a14, Timm10, Creld2, Slc10a2, L3hypdh, P2ry1, Zfp672, Cyp4a10,
Sae1, Sdc1, Acacb, Nrep, Tmco4, Tstd1, Cyp2a5, Mpzl2, Atp4a, Stx2, 4931432E15Rik, Sdsl, Fzd8, Prodh2, B3galnt1, Il17rb, Mknk2, Id3, Pigp, Fgl1, Rchy1, Cap1, Coq8b, Hgfac, Sap30,
Nrp1, Csrp1, Btg2, Slc25a22, Atf5, Dhcr7, Mmd2, Gm6788, Sult1a1, 2700079J08Rik, Lrp4, Cyp26a1, Mbnl1, Fam3c, Fdps, Pttg1, Elovl5, Gm4354, Cyp39a1, Fam20b, Prxl2b, Cyb561, Sec14l4, Foxa3, Ngrn,
Cox6b2, Ppargc1b, Leng1, Slc25a25, Gm13363, Cyp4a31, Vnn3, Itih2, Brap, Pnp2, Tspan4, Cyp2b9, Kyat3, Cptp, Isyna1, Acot4, Ogfrl1, Igfbp1, H4c2, Crip1, Tbc1d8, Ocel1, Usp2, Gck, Elovl1,
Slc25a47, Dact1, Apol9b, Slpi, Sult1d1, Id2, Churc1, Ppl, Tbcb, H3c14, H2ac23, Lpin1, 3930401B19Rik, Trim24, Tes, Mtap, 1200016E24RIK, Mbd1, Apoc2, Gpcpd1, Rnf145, Pex26, Slc45a3, Rpn1, Per2,
Lyplal1, E430024C06RIK, Nampt, Ppib, As3mt, Hspa4l, Hsph1, Nedd1, Aldh1b1, Plk3, Ppa1, Rgs1, Tex19.2, Hyal1, Hyou1, Derl3, Xdh, Retreg1, Slc7a2, Hexb, Htatip2, Steap4, Fst, Odc1, Nek3,
Rusc2, Ugt2b37, Prlr, Oaf, Sptlc2, Mpv17l, Pla1a, Lcn2, Fh1, Tmem50b, Serpina6, Tm6sf2, Got1, Spns2, Neat1, Fam167b, Acat2, Acvr2b, Sulf2, Snx10, Por, Tango2, Guk1, Acot3, Rgs5,
Ebp, Paics, Nab2, Fmo1, Ablim1, Crybg3, Med21, Rorc, Nrbp2, Nnmt, Inmt, Tmem41a, Golim4, Krtcap2, Rasl11b, Fzd4, Rdh11, Fam32a, Slc3a1, Phlda1, Klf10, Apoa4, Nnt, Sdf2l1, Thrsp,
Erdr1x, Dusp1, Agt, Gm3579, Crcp, Hmgn2-ps1, Ebpl, Lyrm2, Gdf10, Hamp2, Pkd2, Pacs2, Bcat2, Id1, Adat2, Pmvk, Amdhd1, Pm20d1, H2bc13, Acsl4, Serpina3m, BC023105, H2ac18, Kdm2b, Ppat,
Alad, Nrg4, 1200015M12Rik, Ap4s1, BC089597, Dynll1, Actg1, Fabp5, Gdf2, Rhoj, Gde1, Pira1, Cd207, Nop58, Socs2, Zfp386, Parp16, Gdpd3, Itpr1, Mrpl23, D12Ertd123e, Zfr, Snd1, Hmox1, Onecut1,
Plin5, Cbx4, Hal, Ldb1, Abhd1, 2010003K11Rik, Arf5, Ifi202b, Rab30, Dstn, Tent5c, Acnat2, Ngef, Ctse, Anxa1, Fkbp5, Tob1, St3gal5, F12, G0s2, Ptp4a1, Tmem37, Cyp2c39, Rbp1, Zbtb20,
Pnp, H4c3, Pdia3, Asl, Gnat1, Prtn3, Slc25a15, Txnip, Cyp3a13, Apcs, Adi1, Pam, Bpnt1, S100a8, Rtn4, Igfbp5, Serpina3n, Lad1, Impact, Atad3a, Elovl6, Il1rn, Slc38a3, Bnip3, Papss1,
Scd1, Ccl9, Map3k5, Wee1, Ackr1, Sds, Angptl8, G6pc1, Cd99, Ren1, Slc22a26, Nucb2, Slc46a3, Osbpl2, Zkscan1, Smad6, Alyref2

Down-regulated or lower (283):
Cnmd, Kmo, Psmg2, Serpine2, Prkd3, LOC100504952, Meg3, Arl6ip1, Hnmt, Mcrip1, Septin9, Atp11c, Gm9790, Ptprf, Cd163, Cpeb2, Cmtm6, Kcnd3, Ces1f, Copa, Cxcl13, Lrrc40, Mif4gd, Ces3b, Arhgef10,
Dio1, Slc30a5, Sntg2, Col3a1, Vsig4, Ahr, Tyw5, Ivns1abp, Cat, Moxd1, Sh3bgrl, Ghr, Sucnr1, Dazap2, Gstp1, S1pr1, Inhbc, Gstm1, Nkiras1, Pdzrn3, Eps8l2, Pcp4l1, Il1r1, Ca1, Asns,
Cyp2c54, Pygl, Abcb10, Cyp2c37, Clpx, Gsta1, Plekhb1, Cyp3a11, Slc38a2, Bltp1, Galk2, Acaa1b, Ddc, Aadac, P2rx4, Bkgd, Ugt2b1, Slco1a1, Cyp2b10, Trit1, Pnrc2, Ihh, Mug1, Rad51b, Wdr6,
Abcg2, Dram2, Mrnip, Mup3, Ppp1r3c, F2r, Fabp2, Anxa5, Sgk2, Cxcl1, Sec23b, Cyp7b1, Cd5l, C6, Cd59a, Mtm1, Mmd, Tfpi2, Fbxo21, Slc4a4, Dct, Lactb, Obp2a, Slc15a4, Prkra,
Akr1c14, Tsen34, Nudt7, Abhd3, Snrpe, Gstm2, Hsd3b3, Hsd3b6, Ugt2b34, Nudcd3, Tspan12, Errfi1, Idh1, Wsb1, Cyp7a1, Gclc, Smpd2, Nr1i3, 4833420G17Rik, Cd52, Cyp2j9, Cpeb4, Cyp2d13, H2az1, Lyz1,
Sec11c, Aldh1a1, Manba, Sgpl1, Cpox, Mlh1, Cyp4a12a, Mad2l2, Mug3-ps, Smo, Ces2c, Fabp1, Lyz2, Mia2, Apob, Hsd17b13, Ddit4, Efr3a, Igfbp3, Socs3, Trib3, Abcd3, Clec2h, Cul4a, Stk25,
Fermt2, St7, Hmgcs1, Ces2a, Ces1d, Xlr4c, Cyp2c55, Alas2, Enpp5, Aox1, Recql5, Cybb, Dnase2a, Cers2, Cep85, Cd81, Gsta4, Saa3, Cyp3a25, Pdgfc, Ell2, Ugt2b38, Tbcel, Dapk2, Hhex,
Ifrd2, Pparg, Chpt1, Csad, Cxcl14, Scand1, Hsd3b7, Ifi27l2a, Cdh1, Hsd17b4, Tpmt, Clec7a, Fgd6, Tnfaip8l1, Nav2, Tlcd4, Ephx2, Fpr2, Cyp3a41b, Cyp2c29, Ephx1, Hsd17b11, Ndufb6, Scg3, Lrp5,
Phldb2, Ugt2b5, Ethe1, Coq8a, Cyp2c50, Irf7, AW112010, Npr2, Tprg1l, Bdh1, Cela1, Adgre4, Ppox, Hsd3b5, Defa24, 2810459M11Rik, Omd, Crot, LOC100047604, Akr1c6, Hsd17b2, Slc16a1, Pla2g12a, Casp6, Cyp8b1,
Rad23b, Slc22a30, Glyctk, C9, Coq7, Hao1, Pls3, Lgals1, Stbd1, Lrat, Smagp, Vnn1, St3gal3, Mtx2, LOC100504949, Elovl3, Spast, Cyp4v3, Rab24, Ppm1m, Aox3, Nr1d1, Inca1, Oaz1, GM19491,
Abcc3, Zbtb35, Cald1, Clec4f, Gbp6, Lgr5, Pnpla7, Xlr3b, Alas1, Adh4, F11, Gclm, Cyp2d9, Aadat, Lasp1, LOC100503721, Cks1b, H1f9, Nme7, Ca3, Defb15, C1rb, Snhg11, Mettl23, Selenbp1,
Bst2, Wdtc1, Trp53inp2, Glul, Aldh7a1, Lpl, Actl6a, Elovl2

Gene set: Nr1i3 KO mouse GSE40120 sample 3067
Study: GSE40120
